CPC014 HA1E 6H-s1019-10.0
Homo sapiens, Enrichr library LINCS L1000 Chem Pert

Set type: genes differentially expressed after treatment with a drug or compound
Resource: https://clue.io/

Up-regulated or higher (63):
- AAK1 (AP2 associated kinase 1)
- ABI2 (abl interactor 2)
- ABI3BP (ABI family member 3 binding protein)
- ABR (ABR activator of RhoGEF and GTPase)
- ADH5 (alcohol dehydrogenase 5 (class III), chi polypeptide)
- ADRA1A (adrenoceptor alpha 1A)
- AKAP13 (A-kinase anchoring protein 13)
- AMZ2 (archaelysin family metallopeptidase 2)
- ARSL (arylsulfatase L)
- ASRGL1 (asparaginase and isoaspartyl peptidase 1)
- ATP6V0A2 (ATPase H+ transporting V0 subunit a2)
- ATP6V0C (ATPase H+ transporting V0 subunit c)
- ATP6V1E1 (ATPase H+ transporting V1 subunit E1)
- BTF3P11 (basic transcription factor 3 pseudogene 11)
- C2CD5 (C2 calcium dependent domain containing 5)
- CASKIN2 (CASK interacting protein 2)
- CBLL1 (Cbl proto-oncogene like 1)
- CCNA2 (cyclin A2)
- CCR3 (C-C motif chemokine receptor 3)
- CD55 (CD55 molecule (Cromer blood group))
- CDC45 (cell division cycle 45)
- CDC5L (cell division cycle 5 like)
- CENPN (centromere protein N)
- CLOCK (clock circadian regulator)
- CSN3 (casein kappa)
- CTF1 (cardiotrophin 1)
- DACT1 (dishevelled binding antagonist of beta catenin 1)
- DICER1 (dicer 1, ribonuclease III)
- DSP (desmoplakin)
- ECD (ecdysoneless cell cycle regulator)
- EDEM1 (ER degradation enhancing alpha-mannosidase like protein 1)
- EPB41L1 (erythrocyte membrane protein band 4.1 like 1)
- ERG28 (ergosterol biosynthesis 28 homolog)
- ETAA1 (ETAA1 activator of ATR kinase)
- FBXO9 (F-box protein 9)
- FLJ42627 (uncharacterized LOC645644)
- FRS2 (fibroblast growth factor receptor substrate 2)
- GPER1 (G protein-coupled estrogen receptor 1)
- HAB1
- HSPH1 (heat shock protein family H (Hsp110) member 1)
- IL16 (interleukin 16)
- INE1 (inactivation escape 1)
- ITGBL1 (integrin subunit beta like 1)
- KAT7 (lysine acetyltransferase 7)
- KIAA0753 (KIAA0753)
- KIR2DS5 (killer cell immunoglobulin like receptor, two Ig domains and short cytoplasmic tail 5)
- MICALL1 (MICAL like 1)
- NOLC1 (nucleolar and coiled-body phosphoprotein 1)
- NR0B1 (nuclear receptor subfamily 0 group B member 1)
- NR0B2 (nuclear receptor subfamily 0 group B member 2)
- NR3C1 (nuclear receptor subfamily 3 group C member 1)
- NTRK1 (neurotrophic receptor tyrosine kinase 1)
- PKLR (pyruvate kinase L/R)
- PPFIBP1 (PPFIB scaffold protein 1)
- PRRC2A (proline rich coiled-coil 2A)
- PTK2B (protein tyrosine kinase 2 beta)
- TANK (TRAF family member associated NFKB activator)
- TCP11L1 (t-complex 11 like 1)
- TLCD3A (TLC domain containing 3A)
- TRIM13 (tripartite motif containing 13)
- VCAM1 (vascular cell adhesion molecule 1)
- WASHC3 (WASH complex subunit 3)
- XK (X-linked Kx blood group antigen, Kell and VPS13A binding protein)

Down-regulated or lower (75):
AKR1B1, EIF2B3, ARHGAP25, CDK5RAP3, GABRR2, DHX29, DRAM1, PTPN1, CXCR5, ALOX5AP, RAI14, ASIC2, AK2, RB1, ANKRA2, RFX5, REX1BD, FRMD8, CACNG5, ARID5B, PRCP, PSMD9, HOMER2, ACSBG1, ZNF148,
DEPDC5, CAPRIN1, HNRNPAB, TIPARP, EEF1D, GOLPH3, CTNNA1, MAPKBP1, CHD7, C2, DNAJC22, CDC14B, ENPP1, CYP2A7, CACNG4, CCDC59, C11orf71, FAM50A, CEP85, BUB1, HCN2, GNA11, OPLAH, CACNA1I, AMDHD2,
LRPAP1, ATP5MJ, LPGAT1, API5, BHLHE40, XBP1, ICAM1, FPGS, CARMIL1, SH3BP5, CAPNS1, NALF2, CACNB1, TSKU, ARRB2, FAM149B1, BCAT2, F11R, NOP14-AS1, CD24, CEP131, CFAP68, CREB1, CCL19, MTCL1
